Organism: Homo sapiens
Source: Enrichr library LINCS L1000 Chem Pert
Set type: genes differentially expressed after treatment with a drug or compound
Resource: https://clue.io/

Up-regulated or higher (37):
TDP2, CDC14A, HOMER2, PTPN22, APOE, ELK4, CORO1A, HLTF, ACAA2, DCAF8, ANK1, FBXW10B, ZSWIM1, SMNDC1, HLF, CTNNAL1, ATF1, FN1, CHD3, DSP, CACNG4, ADA, RFC5, CBR3, DDX31,
HEBP1, ATP5MJ, ADRA1A, CACNG5, TBXA2R, CYP2R1, BBS4, CORIN, INF2, APOA1, AGO2, HNRNPH3

Down-regulated or lower (40):
- ACTB (actin beta)
- ADD3 (adducin 3)
- ALPK3 (alpha kinase 3)
- ANGEL2 (angel homolog 2)
- APOC1 (apolipoprotein C1)
- ASPHD1 (aspartate beta-hydroxylase domain containing 1)
- ATXN7L1 (ataxin 7 like 1)
- AURKA (aurora kinase A)
- BET1 (Bet1 golgi vesicular membrane trafficking protein)
- CACNB2 (calcium voltage-gated channel auxiliary subunit beta 2)
- CCL22 (C-C motif chemokine ligand 22)
- CCL5 (C-C motif chemokine ligand 5)
- CCR9 (C-C motif chemokine receptor 9)
- CD209 (CD209 molecule)
- CD80 (CD80 molecule)
- CDH9 (cadherin 9)
- CLPP (caseinolytic mitochondrial matrix peptidase proteolytic subunit)
- DNAH6 (dynein axonemal heavy chain 6)
- EHMT1 (euchromatic histone lysine methyltransferase 1)
- EI24 (EI24 autophagy associated transmembrane protein)
- FERMT2 (FERM domain containing kindlin 2)
- FLII (FLII actin remodeling protein)
- FMO2 (flavin containing dimethylaniline monoxygenase 2)
- GNAS (GNAS complex locus)
- GPRASP3 (G protein-coupled receptor associated sorting protein family member 3)
- IPPK (inositol-pentakisphosphate 2-kinase)
- ITIH4 (inter-alpha-trypsin inhibitor heavy chain 4)
- KCNJ12 (potassium inwardly rectifying channel subfamily J member 12)
- KLHL27 (kelch like family member 27)
- LSM14A (LSM14A mRNA processing body assembly factor)
- MARS1 (methionyl-tRNA synthetase 1)
- MEAK7 (MTOR associated protein MEAK7)
- MVB12B (multivesicular body subunit 12B)
- NCKAP1 (NCK associated protein 1)
- NHLRC2 (NHL repeat containing 2)
- P4HA2 (prolyl 4-hydroxylase subunit alpha 2)
- PHGDH (phosphoglycerate dehydrogenase)
- PLA2G2E (phospholipase A2 group IIE)
- RAB11B (RAB11B, member RAS oncogene family)
- SOS2 (SOS Ras/Rho guanine nucleotide exchange factor 2)

Gene list: CPC011 PC3 6H-pioglitazone hydrochloride-10.0
